Organism: Homo sapiens
Source: Enrichr library LINCS L1000 Chem Pert
Set type: genes differentially expressed after treatment with a drug or compound
Resource: https://clue.io/

Up-regulated or higher (30):
- CCHCR1 (coiled-coil alpha-helical rod protein 1)
- MPC2 (mitochondrial pyruvate carrier 2)
- B9D2 (B9 domain containing 2)
- ALG8 (ALG8 alpha-1,3-glucosyltransferase)
- ZNF586 (zinc finger protein 586)
- NOTCH1 (notch receptor 1)
- C5 (complement C5)
- ARHGAP28 (Rho GTPase activating protein 28)
- GAPDH (glyceraldehyde-3-phosphate dehydrogenase)
- EVA1B (eva-1 homolog B)
- CLTA (clathrin light chain A)
- RPL18 (ribosomal protein L18)
- PLXNA1 (plexin A1)
- ALDH6A1 (aldehyde dehydrogenase 6 family member A1)
- FLAD1 (flavin adenine dinucleotide synthetase 1)
- DAG1 (dystroglycan 1)
- DECR1 (2,4-dienoyl-CoA reductase 1)
- CIB2 (calcium and integrin binding family member 2)
- EP400 (E1A binding protein p400)
- AVEN (apoptosis and caspase activation inhibitor)
- NALF2 (NALCN channel auxiliary factor 2)
- NAXD (NAD(P)HX dehydratase)
- NUP188 (nucleoporin 188)
- DSG2 (desmoglein 2)
- CYP51A1 (cytochrome P450 family 51 subfamily A member 1)
- SIKE1 (suppressor of IKBKE 1)
- CA12 (carbonic anhydrase 12)
- CBFA2T2 (CBFA2/RUNX1 partner transcriptional co-repressor 2)
- ADGRB1 (adhesion G protein-coupled receptor B1)
- ADSL (adenylosuccinate lyase)

Down-regulated or lower (21):
- ARHGAP22 (Rho GTPase activating protein 22)
- ZNF862 (zinc finger protein 862)
- CDC42EP4 (CDC42 effector protein 4)
- FKBP1A (FKBP prolyl isomerase 1A)
- HAVCR1 (hepatitis A virus cellular receptor 1)
- GABRA6 (gamma-aminobutyric acid type A receptor subunit alpha6)
- PRR5 (proline rich 5)
- KCNJ3 (potassium inwardly rectifying channel subfamily J member 3)
- COMMD8 (COMM domain containing 8)
- ARHGAP19 (Rho GTPase activating protein 19)
- SNHG20 (small nucleolar RNA host gene 20)
- ITGBL1 (integrin subunit beta like 1)
- ITGB1BP1 (integrin subunit beta 1 binding protein 1)
- COX7A2 (cytochrome c oxidase subunit 7A2)
- ABCC5 (ATP binding cassette subfamily C member 5)
- ZC3H7B (zinc finger CCCH-type containing 7B)
- KIF15 (kinesin family member 15)
- STK38 (serine/threonine kinase 38)
- RAB11FIP2 (RAB11 family interacting protein 2)
- ARID4B (AT-rich interaction domain 4B)
- MDN1 (midasin AAA ATPase 1)

Set: CPC019 VCAP 6H-BRD-K35429092-10.0
